Gene set: LRRC8C
Species: Homo sapiens
Database: Harmonizome dataset LINCS L1000 CMAP CRISPR Knockout Consensus Signatures
Description: leucine rich repeat containing 8 family, member C.  (NCBI Entrez Gene Database, 84230)
Link: https://ncbi.nlm.nih.gov/gene/84230
Set type: gene perturbation
Association: gene-gene associations by differential expression of gene A following perturbation of gene B
Measurement: gene expression by L1000 assay

Increased expression (249):
DEGS1, TMEM158, NVL, WT1, CDC42EP3, STK26, OLFM4, SH3BGRL, PEG10, TOX3, TPSAB1, PTK2B, RNASE1, SLC5A6, ENC1, RAPSN, NOTCH1, MAP7, LDOC1, ADARB1, LGR4, COMP, DNMT3A, PLAT, SLC3A1,
HS2ST1, TSPAN4, ADAMDEC1, GLS, AMIGO2, JCHAIN, THBS1, CLDN3, MMP1, RPS4Y1, UGT2B17, ANPEP, PLA2G7, CXCL9, PDGFRA, TRAF5, BCAT2, THAP12, TENT4A, SMAD7, CYP1B1, PDPK1, GSE1, MTRR, OAT,
GCG, PRKAR1A, HPCAL1, REG1B, KCTD12, CPB1, IGFBP1, DNMT1, VTCN1, SGMS1, NPM3, AGAP1, RAP2A, PDGFC, TRIB2, HAUS3, CRABP2, REG3A, EPHX2, DENND1B, HLA-DQA1, CAMKK2, SRD5A1, GPR88, PRKCB,
TBL1X, PLCXD1, PMP22, GNA11, EXT1, INSIG1, ESR1, SEMA3C, EXPH5, CDHR1, COL4A5, FABP1, FPR3, EFNB2, SIKE1, SRC, PRG2, CHI3L1, BRD4, PTMS, ISYNA1, OSBPL10, MMP9, IPO9, CCDC47,
MEST, CD1E, GAS6, TUBGCP3, UBE3C, KLF10, ST6GALNAC5, PDE9A, CXCL11, TOPORS, CST6, HGSNAT, SLC4A2, AGRN, SLC26A2, CDH11, CTSD, DPYD, PHACTR2, KLK5, CCDC92, PAFAH1B1, CLCA1, GREM1, ENPP1,
TNFRSF17, CERK, SLC39A8, TIMP3, SDC3, MICAL2, LGR5, ZNF331, SNAI2, CHD4, HMGN4, TEX30, PAXIP1, SI, SEC24D, PTK7, EML3, INPP5A, CLEC10A, ZNF580, DEFA5, FOXM1, IFNAR1, AKR7A2, CAPN2,
IPO13, LMNA, LGALS1, RNF144A, IDO1, DKFZP586I1420, GATAD2A, PDE2A, FEN1, LGALS2, CLGN, PLAAT4, ARNT2, CD40, LY6E, SMC4, CCNB2, NETO2, DNAJB14, ZFP36L1, SLC37A4, SEMA4C, ZG16, TLK2, DEFA6,
PIKFYVE, SELENBP1, DSC1, NFATC3, ARHGAP22, HOXC10, RAD21, CROCCP2, BCHE, SOCS5, NOTCH2, MLLT3, LSS, SKP2, PCP4, MEIS2, FUS, GRAMD4, NPR3, COL4A6, ANGEL2, SIGLEC1, CPA3, NCKAP1, SERPINI1,
TGFB1, UBR7, OSBPL8, ROCK2, TMEM131, DDX39A, HMGB2, RNPS1, ZNF395, SH3BGRL3, CELSR1, LSM5, MCTP2, MINPP1, OBSL1, FAM120A, QPRT, NINJ2, RAB8A, SMTN, USP1, SLC20A1, CHN2, GTF3C2, TES,
TFAM, LAMA5, SCAF4, IL7, EIF3B, BAD, TUBA1A, HTRA1, PANK3, NAXD, SAMSN1, MORC3, PLXNA1, PID1, FZD2, CHP2, AGPAT5, DACH1, ACSL5, ISOC1, SLC38A1, RBFOX2, PLXNB2, MUC16

Decreased expression (249):
SPRR3, CXCL8, UCHL1, NRN1, PI3, KRT13, OPHN1, MAL, AKR1B10, SPRR2B, LTF, SLPI, ALDH1A1, MYBPC1, AKAP12, TSPAN8, MT1X, S100P, FABP5, SPRR1A, CA2, CSTA, S100A7, ANXA1, MUC5AC,
ATP6V1D, LY6D, SPRR1B, TCN1, RHCG, MT1E, MT1F, PSMD4, MT1H, CRNN, HLA-DRA, RNASET2, IFI27, ISG20, ATF3, TRIM16, HSPA1A, MT2A, DKK1, FABP4, SCD5, ABLIM1, HSPB8, TCIM, RALB,
GPX2, TESC, MT1HL1, SORD, SRPX2, KLK13, MT1G, DEFB1, C3, TMPRSS11D, PMP2, IL1RN, HBB, POLDIP2, AGT, LYZ, DEFB4A, KLK10, HSPD1, NAMPT, CXCL5, CAV2, CDKN1A, DSG3, ANXA3,
SAT1, CEACAM5, ME2, CYB5A, FHL1, BEX1, S100A9, ERAP2, CX3CR1, KRT6A, SERPINB1, CFH, THBS4, PLP1, DHRS2, F2RL1, NDUFV2, STEAP1, CTNNB1, ATP1A2, KLF4, SERPINB5, COL5A2, FGF13, ADIRF,
NMB, EDN1, TMPRSS11E, SERPINB2, CCN2, SERPINA1, HSBP1, CRCT1, CFI, IL1R2, ZMAT3, ADM, STOM, HLA-B, GPRC5A, RCAN1, MME, TNNC1, HMGCS2, GSTP1, RGCC, RELB, JPT1, ALDH3A1, SLN,
HSP90AA1, RGS5, SCEL, PSCA, GPI, MEG3, MSX1, EIF2S3, SLC2A1, ATP5PD, UQCRH, ECM1, KCNJ16, PELI2, S100A12, PGD, CTTN, MCL1, LMO2, SERPINB3, DRC9, CRK, POLR2I, CLU, GPX1,
CXCL2, OXA1L, ANXA2P2, CAVIN2, OXTR, NTRK2, SERPINB4, APOLD1, OSTF1, VSNL1, SYT1, BMP2, MALL, MYH10, FXYD3, ANXA10, MID1IP1, CHAC1, TNFSF10, HEY1, HLA-DRB1, ARHGEF6, HILPDA, PFKFB3, HOMER1,
VWF, ETNPPL, CLDN10, VAMP5, TFF1, NOLC1, BAALC, TFPI, IER3, CNN2, MRPS33, DAXX, ALOX5, C1S, HIGD1A, CNTN1, RPL14, NEBL, PMAIP1, STATH, RRAGD, KLK11, LHFPL6, TFF3, HACD3,
MNAT1, ACTN2, ELL2, NQO1, COMMD10, ADPRM, CST3, LMCD1, S100A8, BMP7, CD59, DDX11, CNOT4, SLC7A11, IL6ST, HOPX, PSAT1, MAGEA3, TACSTD2, EIF5A, GLUL, TTN, STC2, MAGEA1, SH3BGR,
COX6B1, DCTN4, ACAA1, AGPS, PLA2G2A, GPM6B, MRPL18, MT1M, MTUS1, SLC2A10, GLTP, TCTN2, CD55, DHRS9, LRRC17, SORBS1, IGBP1, SPARCL1, ACKR3, SERPINA3, MYOT, SULT1C2, TUBB2A, H2AC6
